Organism: Homo sapiens
Source: Harmonizome dataset LINCS L1000 CMAP Signatures of Differentially Expressed Genes for Small Molecules
Set type: small molecule perturbation
Association: gene-small molecule associations by differential expression of gene following small molecule perturbation
Measurement: gene expression by L1000 assay

Increased expression (61):
- 1060P11.3
- AKR1C1 (aldo-keto reductase family 1 member C1)
- AKR1C2 (aldo-keto reductase family 1 member C2)
- ASNS (asparagine synthetase (glutamine-hydrolyzing))
- ASPN (asporin)
- ASS1 (argininosuccinate synthase 1)
- ATM (ATM serine/threonine kinase)
- AZGP1 (alpha-2-glycoprotein 1, zinc-binding)
- BHLHE41 (basic helix-loop-helix family member e41)
- BMP4 (bone morphogenetic protein 4)
- CD24 (CD24 molecule)
- CD74 (CD74 molecule)
- CD9 (CD9 molecule)
- CHAC1 (ChaC glutathione specific gamma-glutamylcyclotransferase 1)
- CLDN3 (claudin 3)
- CPA3 (carboxypeptidase A3)
- CST6 (cystatin E/M)
- CSTA (cystatin A)
- DDC (dopa decarboxylase)
- DNAJB6 (DnaJ heat shock protein family (Hsp40) member B6)
- EIF4EBP1 (eukaryotic translation initiation factor 4E binding protein 1)
- EPCAM (epithelial cell adhesion molecule)
- ESRP1 (epithelial splicing regulatory protein 1)
- F11R (F11 receptor)
- GRB10 (growth factor receptor bound protein 10)
- GRB7 (growth factor receptor bound protein 7)
- H2BC8 (H2B clustered histone 8)
- IKBKE (inhibitor of nuclear factor kappa B kinase subunit epsilon)
- IPO13 (importin 13)
- JCHAIN (joining chain of multimeric IgA and IgM)
- JUP (junction plakoglobin)
- LCN2 (lipocalin 2)
- LPAR6 (lysophosphatidic acid receptor 6)
- MAN1A1 (mannosidase alpha class 1A member 1)
- MKNK1 (MAPK interacting serine/threonine kinase 1)
- MMP7 (matrix metallopeptidase 7)
- MTHFD2 (methylenetetrahydrofolate dehydrogenase (NADP+ dependent) 2, methenyltetrahydrofolate cyclohydrolase)
- NIBAN1 (niban apoptosis regulator 1)
- NQO1 (NAD(P)H quinone dehydrogenase 1)
- NUPR1 (nuclear protein 1, transcriptional regulator)
- PELI1 (pellino E3 ubiquitin protein ligase 1)
- PERP (p53 apoptosis effector related to PMP22)
- PIK3CA (phosphatidylinositol-4,5-bisphosphate 3-kinase catalytic subunit alpha)
- POSTN (periostin)
- PPL (periplakin)
- PTPRK (protein tyrosine phosphatase receptor type K)
- QPCT (glutaminyl-peptide cyclotransferase)
- RCBTB2 (RCC1 and BTB domain containing protein 2)
- RNF125 (ring finger protein 125)
- RNF128 (ring finger protein 128)
- S100A8 (S100 calcium binding protein A8)
- SCNN1A (sodium channel epithelial 1 subunit alpha)
- SERPINA1 (serpin family A member 1)
- SFRP4 (secreted frizzled related protein 4)
- SINHCAF (SIN3-HDAC complex associated factor)
- SPINK1 (serine peptidase inhibitor Kazal type 1)
- ST14 (ST14 transmembrane serine protease matriptase)
- SULF1 (sulfatase 1)
- TACSTD2 (tumor associated calcium signal transducer 2)
- VSNL1 (visinin like 1)
- VTCN1 (V-set domain containing T cell activation inhibitor 1)

Decreased expression (63):
AKAP7 ALCAM AMD1 ANXA6 ARPP19 AXL BST2 CALD1 CCN2 CDH2 CLU COL4A1 COL4A2 CPS1 CSE1L CSRP1 DKK1 DUSP4 EBNA1BP2 EIF1AY FABP5 FASTKD5 FLNA GSTM3 HERC5
HNRNPD ID4 IGFBP3 IGFBP4 IL13RA2 KPNB1 KRT7 LAMB1 LEPR MAN2B1 MARCKS MRPL12 MRPS16 MYCBP NME4 NUP62 ODC1 PALLD PDLIM2 PHLDA1 POLR2L PRDX4 PRMT1 PTP4A1 PTP4A2
RAE1 RBM25 RHOB RPS11 SACS SCRG1 SORBS3 SRGN TFAM TNFRSF10B TOP2A TSPAN4 TYMS

Set: BRD-K93480852_-666_NPC_24.0_h_10.0_um
